# CPC017 HT29 6H-aloisine-10.0

Organism: Homo sapiens
Source: Enrichr library LINCS L1000 Chem Pert
Set type: genes differentially expressed after treatment with a drug or compound
Resource: https://clue.io/

Up-regulated or higher (11):
RBMS1, MBNL1, CLCNKB, FAM234B, ADCY2, RREB1, RRAGA, MTMR8, HOXA10, NXT1, BBIP1

Down-regulated or lower (24):
- AAGAB (alpha and gamma adaptin binding protein)
- ABCB6 (ATP binding cassette subfamily B member 6 (LAN blood group))
- AMDHD2 (amidohydrolase domain containing 2)
- ANKRA2 (ankyrin repeat family A member 2)
- APOC4 (apolipoprotein C4)
- BAG4 (BAG cochaperone 4)
- BRCA2 (BRCA2 DNA repair associated)
- CD8B (CD8 subunit beta)
- CENPM (centromere protein M)
- CHIC2 (cysteine rich hydrophobic domain 2)
- CMPK1 (cytidine/uridine monophosphate kinase 1)
- CTSE (cathepsin E)
- DYRK2 (dual specificity tyrosine phosphorylation regulated kinase 2)
- FEZ2 (fasciculation and elongation protein zeta 2)
- GATA3 (GATA binding protein 3)
- HEY1 (hes related family bHLH transcription factor with YRPW motif 1)
- HMBS (hydroxymethylbilane synthase)
- HNRNPH2 (heterogeneous nuclear ribonucleoprotein H2)
- ISL1 (ISL LIM homeobox 1)
- NMT1 (N-myristoyltransferase 1)
- NOS3 (nitric oxide synthase 3)
- NPRL2 (NPR2 like, GATOR1 complex subunit)
- SOX11 (SRY-box transcription factor 11)
- STX1A (syntaxin 1A)
